Experiment: STAT3 KD HUMAN GSE47763 CREEDSID GENE 1790 DOWN
Species: Homo sapiens
Database: ChEA3 benchmark signatures
Content: genes that go down after a single transcription factor is knocked out, knocked down or overexpressed (GEO study)

Genes (296):
DNAJB11, SMG5, CHCHD2, HMGCS1, SLC25A3, TXNIP, ZNF430, PSMC3, SLC25A51, DAGLB, DNAJA1, EMD, MED19, NME1-NME2, NIBAN2, ZNF876P, NUDC, TSPO, KYNU, FEZ2, MED6, LASP1, JUP, YWHAB, NDUFS8,
RAB9A, NAP1L4, TM4SF1, SLC20A2, NIP7, RPS10, PSMA1, MTCH1, RAB10, YWHAQ, XRCC6, EIF4A1, ATP5F1A, CIB1, NSMF, RPL7L1, H2AZ1, RTF2, AARS1, EPN1, AP2S1, CWF19L1, VPS37C, XBP1, COXFA4,
KIF22, ANKRD13A, HSP90B1, BAIAP2L1, EIF3L, ALKBH5, MSH3, PLIN3, STARD10, DCTN2, SSR4, GORASP2, TOMM40, IFITM3, GSPT1, SQSTM1, ARPC1A, TRIB3, SEC61A1, NCLN, LEPROT, BRI3, ATL3, RPS9, IGF2BP2,
ADSL, ARHGEF18, COPRS, STOML2, SLC16A3, ACTN1, ZNF738, SEC61B, EIF3G, KPNB1, AGO2, BCL2L13, TIMCC, DDX39A, SAMM50, LRRC74BNL, MRPS22, POLR3C, CCR6, NCOA4, PSMB7, MRPS10, NENF, EIF3I, BUD23,
TUBB4B, METAP2, WBP2, TMBIM6, EDF1, IL18, PTTG1IP, SHMT2, CEBPB, ADAM15, EZR, SLC2A1, ECHS1, TUBA1B, ITPRIPL2, CCN1, MAPK13, LSM2, SPNS1, TPRG1L, TOMM7, GTPBP4, ATP5F1EP2, SRSF6, MCM7,
SDHAF2, B4GALT3, DCTN5, ACTB, FSCN1, FH, NOL7, ATIC, MDH2, PRDX5, TNIP1, HEBP1, CAV1, CLIC1, RPL27A, COMMD7, ORC6, TP53I13, FTL, CDC45, LRRFIP1, RRP36, PSMB1, PSAP, POMP,
NFKBIA, FAM177A1, VPS35, IFNGR2, PSMA4, AVPI1, RANGAP1, TKT, NAGK, PPP4C, FOXC1, RHOC, PSMB3, TRIP6, WWC1, ANXA2P2, RIOK3, GHITM, BUD31, CISD1, IRAK1, HGS, GABPB2, PSMC2, PUF60,
RNASET2, FLOT2, CDC37, UPP1, ATP6V0A1, MLKL, PCLAF, VAMP8, CLCN7, PIN1, COLGALT1, TRIB1, PPA1, TMBIM1, MRPL37, HNRNPM, RPL8, SAT1, EHD1, ACTR1A, YY1, ODC1, ADAP1, CALM3, PDCD7,
CDK7, PRSS8, YIF1A, CDCA5, GUCD1, RPL37A, NDUFV1, TALDO1, YARS1, CGN, SNRPB, CDC20, IER3, SAE1, CNDP2, TMED3, BCAR3, NSDHL, IGFBP3, RRP7BP, PPP2CA, TPD52L2, KRT19, RN7SL1, CST3,
NDUFA8, MANF, CD2BP2, PSMB6, EIF3B, SCYL1, POLE3, PLAAT3, MYL6, ZNHIT1, CLDN7, FAM50A, CLDN1, TMED9, IMP4, GLG1, XPNPEP3, CCND1, ANP32B, CETN2, SEPTIN9, DUSP14, RNA18S5, GOT1, TMEM87A,
ATF4, KLF6, TNFAIP1, CCNI, LAMP1, COX4I1, ACTN4, ARPC2, CD151, ACTR2, DRAP1, SLC25A13, KRT7, BAG3, ENO1, EEF2, COQ10B, PPP1R15A, ATP6AP1, RHOA, CPSF4, ASNS, CHTOP, PUS7, PGD,
RPL21, MB21D2, GARS1, ZNF674, SDF2L1, OAZ1, EIF3E, URM1, MX1, PRDX4, THOC7, KRT8, VCP, PTBP1, UBA52, CSNK1D, ARHGDIB, NOP53, TAP1, PAQR4, PCID2
